Set: Genes Up-Regulated In PC12 Htt-Q74 Vs PC12 Htt-Q23 Upon 120 H Of Induction PMID28499347
Species: Homo sapiens
Database: Enrichr library HDSigDB Human 2021
Study: PMID:28499347
Set type: gene signatures collected for Huntington's disease research
Resource: https://www.hdinhd.org/

Genes (305):
RABAC1, MACROD1, AUH, CLCNKA, AATF, STAP2, RIT1, SIRT4, IFITM3, CD59, CRELD2, HLA-DOA, TMBIM1, BCAM, CELA1, REC8, TEKT4, PPIP5K2, OR1J4, LDHB, HOXD4, AFMID, GRHPR, CKB, TCEA3,
TTLL9, SGCE, IFNAR1, SELENOS, ARMCX6, KLHDC8B, ALG11, CDIN1, MAPK13, ADHFE1, IFITM1, CIBAR2, CHCHD2P9, TMEM176A, AHSP, MIPOL1, SIRT3, HTRA4, CIRBP, BET1L, ATAT1, ISL1, OAS1, SSC4D, MTUS2,
HAPLN2, GNB3, HIBADH, SCGB1C1, MCUB, TMEM220, TMEM218, CLK4, RAB26, IFI44L, ALDH5A1, HPCA, EPHX1, RCN3, CDKN1C, MSRA, CAPG, GALM, ITGA7, SSPN, TRAPPC6A, SLC2A4, MSS51, CLCNKB, ZDHHC1,
IFITM2, CFD, PXMP4, GSTA5, UBIAD1, PROCA1, CLSTN1, ING4, SYTL1, FETUB, TXLNA, CCDC159, TMEM205, DOK1, HTATIP2, PRPF38B, SEPTIN10, RAD52, SGMS2, REM2, NIBAN3, WIF1, SPACA6, CHKB, NUDT6,
CRYM, GADD45A, PLA2G2C, STK38L, GSTA2, ACSF3, RASL11A, NFYB, DPEP3, RNF207, ECI1, IFFO1, ECH1, P2RX2, GPLD1, IRF3, SPIDR, FBXO36, GABARAPL1, RGS11, COL5A1, PPM1J, SPARC, PRDX5, TMEM38A,
AGRP, GSTM1, FBXO8, KCNIP3, PCED1A, MPND, IZUMO4, PRODH, LOXL3, NIT1, SMPD5, CD300LB, MRPL4, TMEM54, PCOLCE, TCTA, CD74, RFLNB, SLC50A1, TAX1BP3, ENO3, MICAL2, BEND6, SGK1, GAMT,
CYBC1, CCDC122, MTURN, NGLY1, NAPA, SDC2, WDR45, FAHD2B, VNN1, SH2D5, EFEMP2, MTERF4, SNAI2, FAHD2A, L3HYPDH, OSGIN1, ORMDL2, SLU7, QDPR, CBX8, GIPR, ZNF692, RAB3D, CA11, TANGO2,
DLX3, APOC2, SERPINF1, ING3, STYXL1, CLK1, SHOX2, SNX32, NRN1, FBXL20, AKR1B10, ITFG2, NUDT17, KCNAB3, THNSL2, GOLM1, SERPINI1, SNCG, SH3BGR, HADHB, MAU2, DHRS11, PAOX, MRM1, MYO1A,
CHPT1, GSTA1, GCDH, CYB5B, OR1J2, DERL3, CALML4, HYAL1, RGS13, TESMIN, FKBP7, MUS81, CHCHD2, NPEPL1, GSTA3, LCMT1, SBDS, USP41P, RSPH9, HOGA1, GMPPB, NMRK1, SLC25A26, ANKS3, IGFBP6,
MCCC2, SCGB1C2, LANCL1, KAZALD1, TMEM176B, YPEL4, CLU, TNNC2, AJUBA, PIP5KL1, WFDC1, PNCK, TMEM179B, GPX8, FAM3A, OASL, RPS6KA5, PCOLCE2, SCG5, GABARAPL3, DAP, YIPF2, SFXN5, TAPBPL, GSTM5,
ACAD8, MORN2, ARRDC2, RHBDL1, GPHRA, DRC4, FASTK, MAT2B, KISS1R, KASH5, TXNIP, NUDT8, HCST, PRKN, PMM1, COASY, ZBED5, S100A16, CRYBB2, GPHRB, NOL3, KLHL35, SLC33A2, LPXN, NRN1L,
TSC22D3, RAB7B, USP18, ENOPH1, ECE2, SIL1, COL4A1, YPEL3, ACBD4, HABP4, RSRP1, ACY3, TRMU, NRBP2, PITHD1, PDLIM4, DLL4, CNPY4, AKR1B15, IFT80, LRRC52, TWF2, SLC35D2, FEZ1, RPUSD3,
P3H3, CSAD, ZNF597, HTRA2, FKBP14
